Silenced gene: TOMT
Species: Homo sapiens
Database: CM4AI KOLF21J CRISPRi Gene Perturbation Atlas, Harmonizome

Up-regulated genes (215):
AANAT, ABRA, ACKR1, AGO3, AKAP1, ALDH3B2, AMER3, ANKRD55, ANKRD61, ANLN, APOF, ARHGAP15, ARL5C, ARMH1, ARSF, ASB15, ASCL5, ATP5MGL, ATP6V1E1, BARX2, BCAS1, BEST3, BMP5, C19orf73, C1QL2,
C3orf22, CABCOCO1, CADPS, CARD6, CCDC8, CCDC9B, CCNO, CD19, CD79A, CDK7, CELF6, CERKL, CIMAP1B, CITED1, CLCNKA, CLEC12A, CLEC6A, CMAS, CNTF, CPLANE1, CPN2, CRADD, CRX, CRY2, CRYBA1,
CTDSP2, CYP2A6, CYP2D6, CYP2W1, CYTH4, DAZAP1, DEPP1, DGAT2L6, DLX4, DNASE2, ENOPH1, EPHX4, ERLEC1, EYA4, FAM107A, FAM25G, FAM90A1, FBXO33, FIBIN, FOLR1, FOXH1, FYTTD1, GALNT15, GALNT17, GATAD1,
GFI1B, GJB5, GLT1D1, GNA15, GNAL, GNRHR, GOLGA6L7, GPATCH4, GYPE, HECA, HJV, HOXD11, HSD17B13, HSD17B3, HSF4, HTR3C, IL19, IL27, IL4, KCNA2, KIF5A, KLLN, KNL1, LAX1, LBX2,
LOC128125816, LY6G5C, MAN2A1, MAP3K19, MAP6, MBOAT4, MCHR1, MGAT4D, MISP, MMP15, MORC1, MPIG6B, MPP4, MUSK, MYADML2, NCAPD3, NCBP2L, NFE2L1, NHERF2, NPIPB8, NPY2R, NRGN, NUTM2A, NUTM2B, NWD2,
NXF1, OASL, OR10AG1, OR2A12, OR5V1, ORM2, PAPOLB, PARP15, PAX3, PAX7, PCDHGB1, PCDHGB3, PDZD9, PFDN4, PGK1, PHYHD1, PHYKPL, PITX2, PLA1A, POLN, POU4F3, PRDM8, PRICKLE4, PROM2, PROX2,
PRR18, PRR23A, PRRT1, PRRX1, PRSS21, PSG8, PTP4A1, RAX, RBM3, RCC2, RIMOC1, RNF148, RNF175, RNF227, RUFY4, SERPINA6, SFMBT1, SH3TC1, SHOX, SHROOM2, SLC10A5, SLC13A2, SLC22A5, SLC26A1, SLC26A9,
SLC39A14, SLC49A4, SLC4A1, SLITRK6, SNX20, SNX27, SOX1, SPMIP7, STARD6, STX11, SYNE3, SYNGR3, TACR2, TBPL2, TEX10, TKT, TLDC2, TMEM128, TMEM156, TMEM276, TMEM68, TMIGD2, TNN, TRIM28, TXNDC8,
UBE2C, UROC1, USP3, UTS2R, VAV1, WDR1, WDR70, WFDC1, WFDC10A, ZBTB24, ZFPM2, ZNF329, ZNF436, ZNF467, ZNF660-ZNF197
